Organism: Homo sapiens
Source: Enrichr library Sciplex Drug Perturbation Signatures 2025
Set type: genes differentially expressed after treatment with a drug or compound
Resource: https://jaspar.elixir.no/

Up-regulated or higher (498):
AARS1, ABCA3, ABCC2, ABHD18, ACACA, ACBD3, ACSM3, ACTL6A, ADAM17, ADCY7, ADGRB3, AGAP1, AGL, AHCTF1, AHCYL1, AIG1, ALDH1A2, ANKRD27, ANO6, AP2B1, APPBP2, ARB2A, ARHGAP1, ARHGAP12, ARHGAP21,
ARHGAP4, ARHGAP6, ARHGEF2, ARHGEF28, ARID1B, ARIH1, ARL15, ARMC1, ASCC3, ASH2L, ASPM, ATAD2, ATAD2B, ATF6, ATG12, ATP7A, AVL9, AXIN1, B2M, BABAM2, BAG4, BAZ2A, BBLN, BCAS3, BCAT1,
BCL2L1, BICRAL, BRD1, BRF1, BRI3BP, BRWD3, BSG, BST2, CARD11, CASS4, CATSPER2, CATSPERB, CAVIN1, CBR4, CBX1, CCNI, CCT4, CDC42, CDC42SE2, CDK12, CDK19, CDK5RAP1, CELF1, CENPK, CEP295,
CEP85L, CHCHD2, CHD1, CHD4, CHD6, CIRSR, CLASP2, CLN6, CMC2, CMC4, CMSS1, CNST, COL26A1, COPA, COPB1, CORO1C, CPED1, CPSF6, CSNK1A1, CWC27, CWF19L2, DCHS2, DCP2, DENND1A, DENND5A,
DEPDC1B, DHCR7, DIAPH1, DLG5, DMXL1, DNAJC11, DST, DTD1, EEA1, EEF1D, EIF3H, EIF3I, ELF2, EMSY, ENO1, ENOSF1, ENPP3, ENSA, EPC1, ERAP1, ERGIC2, ESYT1, EXO1, EXOC4, EXOG,
EXPH5, FAF2, FAM13A, FANCA, FBXL17, FBXO34, FBXO42, FBXO9, FER, FHIT, FKBP14, FKBP5, FLCN, FLNA, FLVCR1, FOSL1, FRRS1, FTL, FXYD5, FYB1, GABPB1, GALNT10, GAPVD1, GATA1, GDA,
GFPT1, GGNBP2, GIPR, GLMN, GLRX3, GNB1, GOLGA4, GPATCH8, GSE1, GSTO1, GTF2H1, HBA1, HBG1, HBG2, HERC1, HERC2, HEXB, HIP1, HMGCS1, HNRNPD, HNRNPM, HUWE1, HYCC2, HYOU1, IARS1,
IGF2BP2, IKZF1, INIP, INTS13, INVS, IP6K1, IPO11, IQSEC2, JARID2, KATNBL1, KDM1A, KDM5B, KIAA0232, KIF21A, KIF2A, KMT2E, KPNB1, KRT18, KSR1, LAMP2, LAMTOR4, LASP1, LCA5L, LDHA, LOC112694756,
LONP2, LPGAT1, LRIF1, LTBP1, LYN, LYRM7, MAP2K1, MAP4K3, MAPK1IP1L, MARCHF6, MARCHF7, MARCHF8, MBNL2, MBOAT1, MCAM, MCU, MEAK7, MED13, MEGF9, MEIOB, MFGE8, MGME1, MICU1, MIER1, MKI67,
MKRN2, MLLT10, MMADHC, MOB1B, MORF4L1, MPHOSPH8, MRPL48, MSH2, MSH3, MTM1, MUSK, MYB, MYEOV, MYO1E, MYO3B, MYO9A, NACA, NAMPT, NCAPD3, NDC80, NDUFAF2, NDUFV3, NEMF, NEMP1, NF1,
NFATC3, NGDN, NIPSNAP2, NKTR, NLK, NLRP1, NOTCH1, NQO2, NR3C1, NR6A1, NSD3, NSMAF, NSMCE2, NSUN6, NUCB1, NUCKS1, NUP153, OAZ1, OCIAD1, OGA, OPN3, OSBPL3, OSTC, P2RX1, PACS1,
PAFAH1B1, PARD3B, PARG, PCED1B, PCMTD1, PDE4D, PDE7A, PDIA6, PDLIM5, PDSS1, PFKFB4, PHF14, PHF19, PHF20, PHIP, PHKB, PIBF1, PIK3CB, PJA2, PKM, PKP4, PLD3, PLEKHA2, PMEPA1, PMM2,
PMPCA, POLE, POLH, POLR1D, POLR2D, PPIG, PPP1R3A, PRDX5, PRKAR2A, PRKCB, PRKCE, PRKRIP1, PRP4K, PRPF4, PRRC2C, PRSS2, PSMC2, PSMD8, PSMF1, PTK2, PTMS, PTOV1, PTTG1IP, PUM3, R3HDM1,
RAB11FIP1, RAB1A, RABEP1, RALGAPB, RALY, RAP1GDS1, RBBP6, RBBP7, RBFOX2, RBL1, RBM14-RBM4, RBM23, RCOR1, RCOR3, REPS1, RERE, RFWD3, RHOBTB3, RICTOR, RNF138, RNF149, RNF38, ROBO1, RORA, RPL3,
RPL32, RPL7A, RPL7L1, RPS2, RPS23, RPS6, RPS6KA2, RRAS2, RRP1B, RTN4, SACK1D, SARS2, SBNO1, SCAF4, SEC11A, SEL1L3, SERP1, SETD2, SF3A2, SF3B1, SF3B3, SFTPA2, SGMS1, SH2B3, SLA2,
SLC12A2, SLC16A1, SLC23A1, SLC25A12, SLC25A17, SLC25A2, SLC2A3, SLC39A11, SLC7A1, SLC7A11, SMARCC2, SMC6, SMG5, SMYD3, SNRPA1, SNRPD3, SNX29, SNX9, SOD1, SOS1, SPCS3, SPIDR, SPNS1, SPTA1, SQLE,
SQSTM1, SREBF1, SRP72, SRPK2, SS18, SSBP1, SSBP3, STAT3, STK38, STK40, STX16, STXBP5, SUCLG2, SUMO1, SUPT20H, SYT1, TANGO6, TBC1D22A, TCEA1, TCF12, TCFL5, TENM1, TESK2, TFF1, TGFB1,
THEM4, THRB, THUMPD2, TIMP1, TMBIM6, TMED10, TMEM120B, TMEM245, TMEM248, TNKS2, TNPO1, TNRC6A, TOM1L2, TOP1, TRAM1, TRIM24, TRIM27, TRIM37, TRIM56, TRMT2B, TRPS1, TUBB, TUBGCP2, TXNIP, UBB,
UBE2D2, UBE2K, UBR5, UBTF, UBXN7, ULK4, UNK, UPF2, URB1, URGCP, USP12, USP34, USP37, USP9X, VARS1, VCP, VEGFA, VEPH1, VPS13C, VPS36, VPS41, VPS53, VRK1, VTI1A, WIPF2,
WIPI2, WSB1, XPO1, XPR1, XRCC6, XRRA1, YEATS2, YME1L1, YWHAE, YWHAG, YY1, ZC3H18, ZFHX3, ZFP36L2, ZMYM1, ZMYND8, ZNF407, ZNF445, ZNF638, ZNF83, ZNHIT1, ZRANB3, ZUP1

Down-regulated or lower (499):
ABCC4 ABHD2 ABL2 ACTN4 ADAMTS3 ADARB1 AFF1 AFG1L AGPAT3 AGPAT5 AHI1 AK1 ANKRD17 ANTXR2 AOPEP AP2S1 APLP2 APOO ARHGAP18 ARL13B ARMC8 ARRB1 ASAP1 ASH1L ASXL2
ATAD5 ATF7IP2 ATP2A2 ATP2C1 ATXN2 BAZ1B BAZ2B BCR BICD1 BIRC6 BLTP3A BNIP3L BPTF BRAF BRIX1 BRWD1 BTBD1 BTBD7 BUB1 BZW2 CAMKMT CBFA2T3 CCDC12 CCDC88A CCNY
CCSER2 CCT2 CCT3 CD2AP CDC27 CDC7 CDC73 CDCA2 CDK13 CDK8 CDKAL1 CELF2 CENPE CENPF CENPP CERS6 CFH CHST11 CKAP5 CLASP1 CLPTM1 CLSTN1 CLTC CMIP CNOT1
CNOT4 COLGALT1 CORO2A COX5A COX6A1 CPEB1 CR1L CREB3L2 CRKL CRPPA CSTPP1 CTBP2 CTNNA1 CUL1 CUL4B CUX1 CYRIB CYTH3 DCAF1 DCAF10 DCUN1D1 DDB1 DDI2 DDX17 DDX46
DDX6 DEAF1 DHX29 DHX9 DIAPH3 DIP2B DLGAP3 DNAJC1 DNAJC5 DNAJC9 DYNC1H1 E2F3 EHD2 EHMT1 EIF2AK3 EIF2B3 EIF3B EIF4G3 ELOF1 ELOVL6 ELP6 EP300 EPB41 EPRS1 ERC1
ERCC6L2 ERCC8 ERI3 ETFA EYA3 FAAP20 FAM20B FAM222B FAM3C FANCI FBH1 FBXL13 FBXO28 FBXW2 FBXW7 FCHO2 FDPS FLNB FNBP1 FNDC3A FRYL FTO FUBP1 GAB2 GALNT2
GALNT5 GAN GART GATA3 GATAD2B GFOD1 GGPS1 GIT2 GLE1 GMCL1 GNAI3 GOLGA2 GOLGB1 GOLM2 GORASP2 GPBP1L1 GPHN GRB2 GTF2IRD1 GTF3C2 H2AC6 H2AZ2 H2BC11 HBE1 HDAC2
HDAC5 HDAC8 HEATR1 HIPK2 HNRNPA2B1 HNRNPR HNRNPU HP1BP3 HS2ST1 HS3ST3A1 IBTK IKBIP IMMP2L INPP4A INTS3 INTS9 IPMK IPO9 IQGAP1 ITFG1 JMJD1C JUND KANSL1 KDM2B KHDRBS1
KIAA0319L KIAA1328 KIDINS220 KIF13A KIF20B KIF24 KLHL22 KLHL24 KMT2A KMT5B KPNA6 LAPTM5 LATS1 LIMA1 LMAN1 LRBA LRCH3 LRP12 LRRC69 LSG1 LYRM4 MACF1 MAGI3 MAML2 MAN1A1
MAN1A2 MAPK1 MAPK14 MAPK8 MARF1 MARK3 MAST2 MAVS MBD4 MBOAT7 MCM10 MCM4 MCPH1 MED13L MED27 MEIS2 METTL8 MGA MGAT5 MIB1 MICAL2 MITF MKLN1 MLXIP MOB1A
MOB3B MROH1 MRPL13 MRPS18B MRRF MSI2 MTCL2 MTHFD1L MTMR3 MTOR MTPN MYCBP2 MYO16 MYO1D NACC1 NACC2 NAP1L4 NAV1 NCOA1 NCOR1 NCR3LG1 NEB NENF NFATC2IP NFIA
NMT1 NOL10 NOL9 NOP58 NPEPPS NR2C2 NRDC NSD1 NSD2 NUMB NUP107 NUP214 NVL OLA1 PANK2 PCCA PCDH9 PCM1 PDE3B PDE8A PDIA4 PDIA5 PDZD8 PHACTR4 PI4KA
PIAS2 PICALM PIGU PKN2 PLCL1 PLEKHM2 POLR2A PPIL2 PPM1D PPM1H PPP1R9B PPP2R5A PPP2R5E PPP6R2 PPP6R3 PRELID2 PRKCA PRKX PRPF38B PSMA3 PSMD11 PSMD12 PSMD2 PSPC1 PTEN
PTH2R PTPN12 PTPRJ PUS7 RAB27A RANBP10 RANBP9 RBBP4 RBM15 RBM33 RDX RELN RHAG RILPL1 RNASE3 RNF157 RNF216 RNFT2 RNPEP ROCK1 ROCK2 RPL11 RPL22 RPL34 RPL35
RPS3 RPS6KC1 RREB1 RSBN1L RSL1D1 RTN3 RUFY2 SAMSN1 SCAMP2 SCAND3 SCAP SCLT1 SCN9A SEC14L1 SEC23A SEC24D SEC31A SEC63 SELENOF SENP5 SETD5 SFXN5 SIN3A SIPA1L1 SIPA1L3
SKA2 SKAP2 SKI SLC10A7 SLC12A6 SLC25A13 SLC25A21 SLC25A42 SLC31A1 SLC38A1 SLC6A6 SLCO2B1 SMAD3 SMARCA4 SMC1A SMC5 SMCHD1 SMG1 SMG7 SMIM44 SND1 SNX3 SORBS1 SORT1 SOX5
SPTLC1 SRRM1 SRRT SRSF4 SSBP2 SSH2 SSR1 SSX2IP ST3GAL1 STAG2 STAT5A STIL STRN SUPT6H SUSD6 SUZ12 SYNJ1 TAF12 TAF4B TAF8 TAPBP TENT2 TFCP2 TFDP2 TGFBR3
THOC2 TIAM2 TMEM117 TMEM131 TMEM135 TMEM267 TMEM39B TNIK TNRC6B TOMM70 TOP2B TOX4 TPM3 TPP2 TPR TPST2 TRAK1 TRAPPC8 TRIM4 TRPC1 TRRAP TSC22D2 TTC17 TUBA1C TXNRD1
TYK2 UBE2E3 UBE2H UBE2I UBE2L3 UBE2Z UBE3A UBR1 UIMC1 UPF3A USP15 USP20 USP24 USP3 USP32 USP48 USP6NL USP8 UVRAG VCF1 VCL WDFY2 WDR43 WDR44 WDR59
WHRN WWOX XKR3 XRCC5 XYLB YBX1 YTHDF2 YWHAQ ZBTB38 ZC3HAV1 ZC3HC1 ZCCHC7 ZFAND3 ZFPM2 ZFYVE28 ZNF100 ZNF106 ZNF207 ZNF215 ZNF3 ZNF318 ZNF789 ZNRF1 ZYX

Set: K562 SIRTINOL 1ΜM 24H
